Organism: Homo sapiens
Source: Harmonizome dataset CMAP Signatures of Differentially Expressed Genes for Small Molecules
Set type: small molecule perturbation
Association: gene-small molecule associations by differential expression of gene following small molecule perturbation
Measurement: gene expression by microarray

Increased expression (96):
- SLCO2A1 (solute carrier organic anion transporter family member 2A1)
- SORBS1 (sorbin and SH3 domain containing 1)
- GUCA1A (guanylate cyclase activator 1A)
- XIST (X inactive specific transcript)
- PGPEP1 (pyroglutamyl-peptidase I)
- NFATC1 (nuclear factor of activated T cells 1)
- SFTPC (surfactant protein C)
- SHOX2 (SHOX homeobox 2)
- TNFRSF25 (TNF receptor superfamily member 25)
- HYAL3 (hyaluronidase 3)
- MST1 (macrophage stimulating 1)
- TNPO2 (transportin 2)
- LAT2 (linker for activation of T cells family member 2)
- LMAN1 (lectin, mannose binding 1)
- RRP8 (ribosomal RNA processing 8)
- KCNC2 (potassium voltage-gated channel subfamily C member 2)
- YOD1 (YOD1 deubiquitinase)
- SLC2A5 (solute carrier family 2 member 5)
- GK (glycerol kinase)
- SYK (spleen associated tyrosine kinase)
- LDHC (lactate dehydrogenase C)
- PNMA8A (PNMA family member 8A)
- PTGDR2 (prostaglandin D2 receptor 2)
- NPTX2 (neuronal pentraxin 2)
- PDE4C (phosphodiesterase 4C)
- MAFF (MAF bZIP transcription factor F)
- EPM2A (EPM2A glucan phosphatase, laforin)
- CILP (cartilage intermediate layer protein)
- QTGAL (queuosine-tRNA galactosyltransferase)
- FUT5 (fucosyltransferase 5)
- MTMR3 (myotubularin related protein 3)
- ATP6V0A2 (ATPase H+ transporting V0 subunit a2)
- CSF2RB (colony stimulating factor 2 receptor subunit beta)
- TRD (T cell receptor delta locus)
- BAZ2A (bromodomain adjacent to zinc finger domain 2A)
- AHCYL1 (adenosylhomocysteinase like 1)
- CADM4 (cell adhesion molecule 4)
- TTLL5 (tubulin tyrosine ligase like 5)
- SLC2A3 (solute carrier family 2 member 3)
- MACF1 (microtubule actin crosslinking factor 1)
- GAS7 (growth arrest specific 7)
- LINC00260 (long independently transcribed non-coding RNA 260)
- SOX15 (SRY-box transcription factor 15)
- ZNF682 (zinc finger protein 682)
- SLC14A2 (solute carrier family 14 member 2)
- ZER1 (zyg-11 related cell cycle regulator)
- PFKFB2 (6-phosphofructo-2-kinase/fructose-2,6-biphosphatase 2)
- STUM (stum, mechanosensory transduction mediator homolog)
- CCDC7 (coiled-coil domain containing 7)
- DOK4 (docking protein 4)
- OSBPL10 (oxysterol binding protein like 10)
- GABBR2 (gamma-aminobutyric acid type B receptor subunit 2)
- TNFRSF10C (TNF receptor superfamily member 10c)
- CCDC57 (coiled-coil domain containing 57)
- DMWD (DM1 locus, WD repeat containing)
- ZNF76 (zinc finger protein 76)
- SIT1 (signaling threshold regulating transmembrane adaptor 1)
- HTR2A (5-hydroxytryptamine receptor 2A)
- LRAT (lecithin retinol acyltransferase)
- KRT32 (keratin 32)
- LRRK1 (leucine rich repeat kinase 1)
- NEUROD6 (neuronal differentiation 6)
- FAM182B (family with sequence similarity 182 member B)
- AKAP1 (A-kinase anchoring protein 1)
- RELB (RELB proto-oncogene, NF-kB subunit)
- DTNA (dystrobrevin alpha)
- RAPGEF5 (Rap guanine nucleotide exchange factor 5)
- ALK (ALK receptor tyrosine kinase)
- EMID1 (EMI domain containing 1)
- HYMAI (hydatidiform mole associated and imprinted)
- APOC1 (apolipoprotein C1)
- KDM5A (lysine demethylase 5A)
- PKD1L1-AS1 (PKD1L1 antisense RNA 1)
- TSC2 (TSC complex subunit 2)
- GPLD1 (glycosylphosphatidylinositol specific phospholipase D1)
- IL36R (interleukin 36 receptor)
- CLCA1 (chloride channel accessory 1)
- CDK13 (cyclin dependent kinase 13)
- OR1E1 (olfactory receptor family 1 subfamily E member 1)
- LAMC3 (laminin subunit gamma 3)
- PCDHGA8 (protocadherin gamma subfamily A, 8)
- CD47 (CD47 molecule)
- MXD4 (MAX dimerization protein 4)
- SAPCD1 (suppressor APC domain containing 1)
- CEMP1 (cementum protein 1)
- ATP6V1G2 (ATPase H+ transporting V1 subunit G2)
- ATP8A2 (ATPase phospholipid transporting 8A2)
- CA5B (carbonic anhydrase 5B)
- FASLG (Fas ligand)
- NOS1AP (nitric oxide synthase 1 adaptor protein)
- COQ8B (coenzyme Q8B)
- PKD1 (polycystin 1, transient receptor potential channel interacting)
- TARP (TCR gamma alternate reading frame protein)
- ENTPD4 (ectonucleoside triphosphate diphosphohydrolase 4)
- ELOA2 (elongin A2)
- ART1 (ADP-ribosyltransferase 1)

Decreased expression (97):
ADM, ANKRD2, ARID3B, ATP2A1, BIRC7, BRINP2, C3, C5AR2, C8orf44, CATSPERZ, CBX2, CBX8, CCDC69, CCNO, CD70, CEL, CFHR4, CGA, CNTFR, CSF1R, CYP2B7P, DGCR5, DLK2, DNASE1L2, DUSP13B,
ELAPOR1, ERO1B, F9, FRS2, FSHB, GABRD, GABRR2, GMPR, GRAMD1C, GSTP1, H2BC17, HDAC11, HDAC7, HEY2, HIVEP3, IFNA14, INPP5J, ISL1, ITM2C, JCAD, KCNA6, KREMEN2, LAMP3, LARP6, LGALS9,
LYRM9, LZTR1, MGC2889, NAG18, NEUROD1, OLFML2A, OPRPN, OR2B6, OSMR, PADI1, PAK6, PDE6B, PGGHG, PIPOX, PLA2G3, PLEKHA6, POU3F2, PRKAA2, PTX3, PWAR5, REM1, RHBG, RPA4, SCARA3, SERGEF,
SERPINA5, SERPINB5, SERPINF1, SGTA, SIGLEC15, SLC3A1, SLC47A1, SLC7A9, SPINK1, STEAP4, SYNE3, TAS2R10, TCTN2, TEX14, TM4SF4, TM4SF5, TMPRSS4, TRIM68, TRPM2, ZC2HC1C, ZDHHC14, ZNF639

Gene set: paroxetine-4378
